AZD-9668
Homo sapiens, Enrichr library LINCS L1000 Chem Pert Consensus Sigs

Set type: genes differentially expressed after treatment with a drug or compound
Resource: https://maayanlab.cloud/sigcom-lincs/#/Download

Up-regulated or higher (247):
MTERF3, GGT5, GNLY, ARHGDIB, MRPS35, CENPU, PRKCB, SLC12A1, HLA-DQA1, RBM3, GPM6B, AHR, ERG, SMAD6, CORO1A, DTL, POLR2I, MTHFD1, PLBD1, MAD2L1, TYMS, TFPI, S100A12, MAGI2, ID4,
NKG7, ACOX2, KRT5, TRIB2, CD58, RNF167, SFRP1, GABRP, CTTN, KAZN, CA12, GALNT3, TYROBP, PAN2, SNRPE, ADI1, KCTD12, C1S, GNAS, SELL, HCLS1, NOP56, FOXM1, TRIM29, KRT13,
C1QBP, COBLL1, PEG3, MYB, PRKCH, TMX4, CSGALNACT1, RPRD2, UBE2C, SINHCAF, CFI, ASPM, FBLN5, ZNF586, CXCL12, IGFBP2, LTF, AOX1, ITGA4, TRRAP, GOLGA8H, ZWINT, REPIN1, FMO2, COG7,
C7, TCTA, SERPINE2, SORBS2, PCLAF, GNAI1, TRIM16, RHOBTB1, MCM2, DUT, F2R, HLF, MMP7, LMNB1, TSPYL5, SEMA4D, KRT15, CASP8, PLAU, SUV39H1, NFKB2, CASP10, KLK8, ZNF134, SLC2A4RG,
NES, MCM7, ELANE, FAM171A1, MCM3, TRIM28, SRGN, WWTR1, GTPBP8, MPPED2, ITGA6, TACSTD2, TRH, ZNF587, NR2F2, CLEC11A, ZNF264, TP53, TENT5C, RASGRP1, KLF2, KLK6, PDZK1IP1, AKAP9, CTSW,
MUC5B, CDH3, GOLT1B, RAD51AP1, PTPRN2, LCN2, TM4SF1, MYRF, COL6A3, PCNA, DPP4, FGFR3, UGCG, TMPRSS11E, MYO5C, HNRNPAB, CCN1, CDK6, VCAM1, CD200, ESR1, AKAP12, CDH6, COXFA4L2, PAXIP1,
SFRP4, PRUNE2, KRT6A, ZKSCAN1, SPRR1B, RBM48, TGFBR2, ZNF304, KLK7, S100P, RIF1, SMAD7, CALD1, PRF1, KIF14, NR2F1, TPM4, KRT14, HLA-DPB1, MCM6, TMPO, FOS, LRP5, HBD, LGALS2,
CD74, NME4, ALDH3A1, DHFR, CCL19, PSMB9, NRP1, DEPTOR, GINS1, TGFBR3, SPAG16, MPO, TARBP1, C2CD5, ABLIM1, MDFIC, S100A2, S100A9, ERBB3, PYROXD1, GUCY1A1, PLAC8, TOP2A, NPIPB3, HMGB2,
PUS7, GALNT1, NUSAP1, SLC5A6, DZIP1, ZNF551, HLA-DPA1, B3GNT2, DHRS2, CLCA2, YAP1, HBB, FRMD4B, DBF4, RAD23B, DCK, TARP, ENC1, INAVA, S100A8, PSMB8, CSTA, PROM1, CDC25B, RBP4,
KIF18B, GZMK, LY6D, RRM2, RELN, FZD6, CRYAB, LYZ, LPAR6, TGM2, CEP135, STX1A, MAMLD1, CDK1, CDH2, RARRES1, PCP4, MGP, S100A7, CRYBG1, TLE4, RNF130

Down-regulated or lower (244):
AAMDC ABCG1 ABHD3 ACSL4 ADK ADM AICDA AKR1C1 AKR1C3 ALCAM ANGPTL2 ANXA11 APLP2 AQP4 AREG ARHGEF40 ATF3 ATP1A1 ATP6V0D1 ATP6V1A ATP6V1E1 ATP6V1H AVPI1 BASP1 BDH2
BEX1 BMP2 BRINP1 BTG2 BTG3 C4BPA C9 CA2 CAMK2N1 CAV1 CBS CBX1 CBY1 CCK CCND1 CD44 CD55 CD59 CDA CDKN1A CIAO3 CKB CLCA1 CLEC2B CLGN
CLIC4 CLNS1A CLTA CNPY3 COL4A5 CRELD2 CRP CTNNA1 CXCL1 CXCL2 CXCL3 CXCL8 DAXX DFFA DHRS7 DKK4 DNAJA1 DTX4 DYNC1LI2 DYNLT1 E2F2 ECHDC1 ECI2 EIF4A3 EREG
ETNPPL EZR F3 FABP1 FAH FBLN2 FBXO2 FDPS FTH1 FUCA1 FYN GABBR2 GALNT10 GALNT2 GBP2 GGA1 GLA GLRX GLUL GMPR2 GNG5 GOT1 GPNMB GPRC5A GPX4
GRIA2 GSTM3 GSTO1 GUCA2A GULP1 HAL HEXB HEY1 HMGCL HMGCS1 HMOX1 HOXB6 HSD17B2 HSD17B4 HSDL2 ID1 IFI30 IGBP1 IGFBP3 IGFBP6 IGSF3 IL6 INA INHBA INHBB
IRS2 ISG15 JCHAIN KCNS3 KIF1B KLF10 KRT20 KRT8 LGALS4 LIMA1 LMO3 LOXL2 LTA4H MAGEA3 MAGEA6 MAOA MAP1LC3B MEF2C MEIS1 MFAP2 MFAP4 MGMT MICA MMP3 MOSPD1
MSRB2 MT1M MT1X MTCL1 MVP MXI1 MYBPC1 MYOF NAMPT NAV2 NKX2-1 NNMT NPC1 NR5A2 PAK1 PCK2 PFKM PINK1 PLA2G2A PLEKHM1 PLIN2 PPARG PPME1 PPOX PPP3CA
PSAP PSG5 PSMC3 PTTG1IP RAB13 RAB20 RAB4A RAB6A RALB RCAN2 RGCC RGS13 RHOBTB3 RNF5 RTL8C RTN2 SAT1 SCGB1A1 SCGB2A2 SDC4 SDCBP SEC14L1 SELENBP1 SERPINI1 SFTPB
SIK1 SLC1A1 SLC25A14 SLC26A2 SLC26A3 SLC2A3 SLC2A5 SNAP25 SNAP29 SPAG9 SPINK1 SPOCK1 SRD5A1 STAP2 STAT3 STMN2 SV2B TAGLN2 TCEA2 TENT4A TENT5A TESK1 TFF3 TGIF1 TIPARP
TLR4 TMBIM1 TMSB15A TREM1 TRIB1 TSC22D1 TSPAN3 TUBB2A UGT2B15 UGT2B17 UNC13B VAT1 VEGFA VNN1 VNN2 WBP1L ZBTB18 ZIC1 ZNF395
